Cell-essential genes in LS1034
Homo sapiens, BioGRID ORCS

Genes with a Scaled Bayesian Factor (BF) greater than 0 were identified as fitness genes (hits) for this cell line in this CRISPR screen. The modified BAGEL analysis computed gene-level BFs by the sgRNAs by averaging them instead of summing them. A 5% FDR threshold was used.

Cells: LS1034 (Cecum Cancer Cell Line)
Setup: Timecourse, 14 Days
Phenotype: cell proliferation
Library: Human CRISPR Library v.1.1 (CRISPRn, knockout, Cas9)
Format: Pool, negative selection
Genes scored: 17995
Analysis: BAGEL
Hit criterion: Score.1 (Bayes Factor) > 0.0
Study: Behan FM (2019), PMID 30971826

Hits (1008):
UBL5 UBE2I TICRR SPC24 SNRPG SF3B5 RRM1 RPS28 RPS2 RPS15 RPL7 RPL5 RPL21 RPL12 RGPD6 RBM39 RAN PAFAH1B1 NPIPA5 SNU13 MAD2L1 HSPA8 H2BC7 FAM86B1 DTYMK
DHDDS CDC7 CDC27 BCL2L2-PABPN1 ABCE1 SNRPF KIF11 PRPF38A KIF23 DARS1 RPS29 YRDC SNRPD3 UBA52 PLK1 PSMB4 HNRNPK POLR2A VPS25 PRPF19 RPL3 ERH RPL31 KRAS ATP6V0D1
SNRPA1 PCNA HMGCS1 BANF1 CNOT3 RAD51 ACTL6A SMU1 RPS19 RSL24D1 CIAO3 RPS14 NAA38 RPS15A VPS28 CKAP5 RPS18 RPL13 RPL11 AURKB RPL37A SF3A3 CDT1 SMC4 PSMB1
SSU72 NSF EIF3B SDE2 CHMP2A GYPE TOP2A SF3B6 ATP6V0C SNRPD1 BIRC5 PHF5A PSMA2 RBM14 RBBP8 RPL23 RPL8 COPB2 GINS4 NOP58 TBC1D3F POLR2B DONSON RPLP1 RPA1
XAB2 YARS1 INTS4 POLR2H CSE1L PUF60 PSMA6 POLD1 RPS3 NARS1 ATR SUPT5H THOC2 PSMD2 SRP54 RPA3 GTF2E2 RPL34 SCD EIF4A1 CTDP1 MYC INTS6 PRPF31 IGBP1
RPS4X CENPE POLR2G NUP85 VCP NCBP1 RPL30 SRSF3 MED31 PSMB2 INTS11 H2BC9 RPS7 NCBP2 RPL19 GINS1 TSR2 RPL36 CDC45 POLR1F NEDD8 RCC1 EIF4A3 SRP19 DNM2
EXOSC9 CDK9 RPL18A RANGAP1 ORC6 TONSL RPS16 TSG101 NAPA XRCC6 CHEK1 FAU RPS8 NAA50 LSM4 TCP1 RAD1 SNAP23 RPS20 RPL10A DHX15 RPS12 LTO1 RPS5 H2BC3
PRIM1 CCNK SF3B2 NUP155 COPB1 POLR2E PSMA3 MMS19 KRTAP5-10 MTBP POLR2F RBX1 PRPF4 RFC5 RUVBL2 RPL15 CFAP298 CTNNB1 PPIL2 U2AF2 PFN1 PSMA7 PLK4 EIF3F USP39
GLUL POLR2D CENPM ZCCHC9 LSM7 PRELID1 LSM5 ISCU RPS21 NUF2 RPL23A BUB3 SMC2 SPC25 SNW1 U2SURP EIF3D SNRPD2 EIF3A NUP205 TMED10 KIF14 NEDD1 EXOSC4 CENPK
TUBG1 SON COPA SHOC2 LSM2 SKP2 ELL PKMYT1 EIF3I DNAJC8 NUS1 U2AF1 RAD17 DUT PSMB3 SOD1 LARS1 PHB2 CIAO2B CDC16 ATP6V1A SARS1 ACTR6 PABPN1 CMPK1
H2BC15 POLR2L MIS12 ECD RPS9 RFC4 EEF2 CLP1 WEE1 NRF1 UFD1 ANAPC1 SF1 DTL VMP1 RSL1D1 GGTLC2 RPL6 EFTUD2 PMF1 RPL17 THOC5 RPS11 WDR70 H3C13
RPL38 MCM2 CENPW GTF2B RPF2 RPL27A MCM7 COPS5 WDR43 CLSPN CDK1 IARS1 NKAP PSMA5 ATP6V1H QARS1 SS18L2 ZNF730 LCE1A TIMELESS H2BC4 SF3B4 MCMDC2 PLRG1 DMAP1
COPG1 ARL4A AHCTF1 PSMD12 BRF2 CCT6A MAT2A GTPBP4 POLR3B KARS1 SCAP RPS23 GPN1 MCM3AP TOPBP1 SF3A1 CCT8 PCYT1A RAD51C KANSL2 SAP30BP CCT3 RPS24 BUD31 ATXN10
TIMM23 ESPL1 ANAPC10 POLD2 YBX1 RACGAP1 RPL27 TFIP11 SYF2 SRSF1 RPL32 NCAPD2 NCAPG SF3B3 PSMB6 CPSF3 PRPF8 NFYC UPF1 HARS1 EIF2B3 COPS8 PSMC4 SEC13 DHX37
YKT6 PDAP1 DYNC1I2 SLU7 SACM1L STX4 POLA2 CDC5L RBM22 KIN ANKLE2 RPL36A UQCRQ SRSF7 POLD3 PHAX CDC20 RNMT GINS2 MED11 DDX39B RB1CC1 HINFP RHEB ATP2A2
RPLP0 MTRF1 TTC27 EIF2S3 MCM5 RPL7L1 SNRNP35 TXNL4A SEC61A1 RMI1 ALYREF POLR1B SASS6 GOLGA6A POLR2C GSPT1 ZWINT TCEAL7 SCFD1 PPP1R10 SFPQ GTF2H2C GTF2H1 YJU2 MAK16
DNAJC9 CDC6 CCT7 RABGGTB RPSA INTS9 ATP6V1C1 RFC2 LUC7L3 ZNF14 SENP6 SAE1 WDR33 UBE2N DBR1 ECT2 NUP93 CDK11A TAF6 PSMC5 TINF2 CHMP6 MASTL SBNO1 NUTF2
MFAP1 PPWD1 SRSF2 NOL7 PCID2 EXOSC6 MT1E ZNHIT2 PNO1 PRELID3B RCL1 EIF2B2 DYNLRB1 CHAF1B PPIL4 MED28 VARS1 UTP20 SNAPC4 RAB10 DDX54 RPL35 SRRT RBMX SNRPE
EEF1A1 ATP6V1B2 WDR12 EIF3E ACO2 BYSL DDX18 NUBP1 H2BC11 RPL35A TUBA1C MARS1 MCM6 NPLOC4 TNP1 RIOK2 CINP DDX56 PSMD11 HNRNPC PGD ESS2 POP5 TARS1 NMD3
DBF4 ARCN1 EIF2B4 BRIX1 VIRMA MAP3K7 GTF2A2 PSMC3 DDB1 RINT1 NUP160 SAMM50 MED6 SUPT6H SBDS PHB1 PSMD3 RRN3 DAD1 DHFR2 PCBP1 ZMYND8 CDC123 TARDBP COPE
ACIN1 EIF4G1 TMSB4Y PFDN6 PES1 SSX4 BUB1 GTF2E1 SF3A2 RFPL4A PRPF40A NUDT21 RRM2 RPS27A MED14 CDK7 TUBGCP2 DDX52 TUBB8 SNRNP25 MED20 PSMC2 ARIH1 PSMA1 BCLAF1
ZSCAN4 KPNB1 RUVBL1 EIF1 SMNDC1 CRNKL1 NSA2 PDIA5 TTC1 PCBP2 RPL18 MCM4 IMP3 RBBP6 DHX8 RPAP1 POLR3F NSL1 TNPO3 PDPK1 PRPF3 HIGD1A BCAS2 ZNF613 RPL4
HCFC1 SPATA31A6 TRAPPC11 ARL2 XRCC3 PMPCB SIN3A NUDC HNRNPU NOM1 VDAC1 HNRNPL EIF3H RPA2 MED4 KAT8 AP2M1 EIF4E SNRNP70 PDCL2 ALG1L1P PSMG3 RPL28 IK GPN2
RIOK1 ELOC EIF5B RAE1 SRBD1 ELP5 EXOSC2 SNF8 NUP133 SUPT16H MDN1 SYMPK NAA15 CCT4 CEP192 SNAPC2 COPS2 729574 SUMO2 XRN2 GTF2F2 SNRNP27 RPL14 NUCLEOLIN RPP38
ANAPC2 KRTAP4-8 PGGT1B ELP2 RPL7A NPAT PSMD4 RPS25 KANSL3 CDC73 NDUFS5 NUP54 BIRC8 NDC80 ALG11 CCNC BMS1 ORC5 SART1 RPL22 CCT2 ZNF69 NFS1 GNL3 CTPS1
TOMM22 MED30 RPL26 ATP6V1E1 RNF20 ARF4 RPL13A XKR9 TAF12 RBM17 DIDO1 GNL3L RAC1 BRD4 RRS1 SETD1A RRP15 CCNA2 POLE SPDL1 RRP12 PTTG1 ZNF790 AFG3L2 PSMD1
YAE1 PMF1-BGLAP NIFK RAD21 EIF2B1 ZNF335 WBP11 CHAF1A ISG20L2 IMPDH2 EIF3CL RRP7A SPRR2G KRTAP5-8 STYX SGO1 PSMD13 MAX SRSF11 UTP6 CAMK1D LCE1F EIF6 GGPS1 EIF4H
PSMD6 RTF2 BRF1 RPS13 COPZ1 CLTC GNAQ AQR MED18 EIF2B5 ENAH OGT EIF2S2 SKAP2 GBF1 TRIM48 DPH3 EIF5A WDR93 DHX16 UPF2 GMPS UTP25 RPS6 KRR1
CNOT9 H2AC17 CDC23 NDUFB9 UBE2M ERCC3 NAE1 DPY30 BDP1 RAD51D ZBTB35 SMARCA5 CDC37 HUS1 RARS1 CDK4 RFC1 MYBL2 EGR2 UBAP1 TBP IFITM3 H2BC13 ZMAT2 AAMP
CCDC152 UGT1A5 TPT1 MMS22L FAS PPP1R7 KRTAP9-4 CCDC178 WDR75 MTREX CIAPIN1 ABCF1 TAF1 TTI1 MED19 PNP GABPB1 RMP64 PREB GTF2H3 BUD13 PSMC6 NHP2 ATP6V0E1 AP3B1
RPLP2 THOC3 IPO13 MED29 MCM10 EIF1AX UXT CNOT7 PSMD14 SKIL EIF2S1 POLE2 IMP4 MPHOSPH10 LAS1L CACTIN NT5C3A NDUFAF4 TANGO6 ZBTB17 GUK1 POLR2M DEFB129 H2AC14 TP53RK
TCOF1 RPAP2 CHD2 EPRS1 ACTR10 AKR1B15 CDCA8 SNRPB GKAP1 SAP18 H2BC6 DYNC1H1 LTV1 SNRNP200 TRAPPC2 TRAPPC6B HAUS3 PIK3C3 HBS1L KCMF1 MEPCE DNTTIP2 EXOSC7 NUP214 GRPEL1
INTS3 HSP90B1 HMGCR KRTAP5-6 TM2D3 WFDC13 ATP6V1F MRTO4 POP4 DDX10 HMSD CCNH TUBGCP3 NDUFA1 ZNF273 UTP4 HEATR1 SNX13 SNAPC1 ETFRF1 LCE1E TTK RNGTT POMP FTH1
SDHC SKA1 MRPS33 HYLS1 C8orf44 WARS1 TGIF2-RAB5IF CENPN USP17L5 INCENP LIMS3 EIF5 PISD CPSF2 KRTAP10-6 H2AC16 JMJD6 TTC7A NVL PPP2R3C PSMB7 ALG10 SSX3 SMG7 CTAGE9
DDX41 TGS1 DNMT1 USPL1 TUBGCP4 SNRPB2 FARSB WDR36 RBBP5 NRBP1 CDS2 ZMAT5 GNL2 GTF3C1 BTLA PRPF38B ORC4 SAT2 ISCA1 AMY1B NOL10 H2AC15 DDX24 WFDC9 PRAMEF6
PPP1R12A CD86 UTP15 LRR1 KCTD9 KNL1 WDHD1 ANP32A ALDOA RBM25 TIPIN DCTN4 RCHY1 MRS2 ZNG1C YEATS4 ARPIN-AP3S2 SLC7A6OS MBTPS1 ATP5MG TAF8 TAF7 TMEM50A PRDX3 POLR3H
SOD2 MRPS25 BLTP3B PFDN2 ENY2 MRPS10 MED22 YJU2B VPS4B KRTAP4-11 PNN ERI1 STX18 PRMT5 CLECL1 PIGP RNPS1 UBB NDUFA5 SRP9 WDR48 PDCD7 FDX2 VPS37A UBA1
PLEC ATP6V0B TCERG1 AKIRIN2 BUD23 TCF7L2 PGBD3 CHMP5 NEK2 WDR3 LYRM4 PSMC1 GPR160 CDCA3 AK9 PPIA DDX47 PPAN ARL13B VTI1B ZNG1A CCDC82 ZC2HC1A TIMM13 MCM3
TMEM168 POLR2K BFAR ARPC1A GEMIN5 KRTAP5-11 POLR3A PAK1IP1 MPHOSPH6 RPP40 ROCK1 ZNF486 MZT1 ZNF320 RBM8A CCDC59 GSTA5 CSTA ACAP2 PHF10 DDX49 NIP7 HEATR3 USP37 ZNF559
SEM1 GINS3 NDUFS8 RFK HYDIN RNF113A EIF3J TVP23C-CDRT4 SUDS3 ARL14EPL TMEM123 FBXO5 DENR TMED2 UTP18 POLR2I ABRAXAS1 HSF2BP RAD54B GABPA UTP23 CUL3 SRCAP SNUPN EBNA1BP2
ARHGEF25 POLA1 CCDC174 EPC2 KANSL1 CXCL8 C12orf71 MRPL36
